# CPC012 SKB 24H-BRD-A51777634-10.0

Organism: Homo sapiens
Source: Enrichr library LINCS L1000 Chem Pert
Set type: genes differentially expressed after treatment with a drug or compound
Resource: https://clue.io/

Up-regulated or higher (42):
ADAMTS8, APC2, APMAP, ARHGAP19, ARHGAP22, ARIH2, ASMTL, CARMIL1, CCKAR, CCNB2, CDC14B, COX7C, DPYSL4, DUSP11, ENPP1, GABBR2, GHR, GJD2, GPR22, GRN, GTF2H3, HLA-DRA, HUNK, HUS1, IGHM,
ITGBL1, JPT2, KLRC3, MAP4K5, MPC2, NPR2, PLCE1, PPP6R1, PSMB8, RAD50, SERPINA6, TCP11L1, TLE6, TMEM230, TSEN2, ZNF10, ZNF589

Down-regulated or lower (29):
- GRB7 (growth factor receptor bound protein 7)
- SDHAF3 (succinate dehydrogenase complex assembly factor 3)
- ADSS2 (adenylosuccinate synthase 2)
- ATP8B2 (ATPase phospholipid transporting 8B2)
- LHX1 (LIM homeobox 1)
- C2 (complement C2)
- SSBP2 (single stranded DNA binding protein 2)
- AOX1 (aldehyde oxidase 1)
- HDGFL3 (HDGF like 3)
- ACYP2 (acylphosphatase 2)
- CD3E (CD3 epsilon subunit of T-cell receptor complex)
- CHL1 (cell adhesion molecule L1 like)
- GRIN1 (glutamate ionotropic receptor NMDA type subunit 1)
- AKR1C1 (aldo-keto reductase family 1 member C1)
- AGL (amylo-alpha-1,6-glucosidase and 4-alpha-glucanotransferase)
- ABCE1 (ATP binding cassette subfamily E member 1)
- CUL4B (cullin 4B)
- EMILIN1 (elastin microfibril interfacer 1)
- DUSP22 (dual specificity phosphatase 22)
- SSTR3 (somatostatin receptor 3)
- CD33 (CD33 molecule)
- CASKIN2 (CASK interacting protein 2)
- BAD (BCL2 associated agonist of cell death)
- RALB (RAS like proto-oncogene B)
- NTRK3 (neurotrophic receptor tyrosine kinase 3)
- PLXNA1 (plexin A1)
- STX1A (syntaxin 1A)
- ALPG (alkaline phosphatase, germ cell)
- MAPK9 (mitogen-activated protein kinase 9)
